# RXRG knockdown 96h HEPG2

Organism: Homo sapiens
Source: Enrichr library L1000 Kinase and GPCR Perturbations
Set type: genes differentially expressed after knockdown, knockout, mutation or overexpression of the named gene
Resource: https://clue.io/

Up-regulated or higher (300):
AAK1 ABCB11 ABCC8 ABHD18 ACAP2 ACKR3 ACOT13 ACOXL ADAM22 ADAMTS6 ADCK2 ADGB ADGRG3 AFAP1 AFF2 AKAP5 AKT2 ALOX15 ANKRD55 AOAH APC ARB2A ARFGEF2 ARHGAP4 ARHGEF15
ART4 ATF3 ATN1 ATXN3L ATXN8OS BIRC3 BMP8B BRS3 CABP1 CALCR CAMP CASP8 CASS4 CATR1 CBX2 CCDC30 CCR5 CDC27 CDH20 CDON CEP164 CER1 CFLAR CHAT CHP2
CHRNB4 CIITA CLEC4A CLTCL1 CNR2 CNTNAP3B COQ8B CORT CYP2J2 CYP2U1 CYRIB CYTH2 DCC DCHS1 DERL2 DIAPH2 DISC1 DKFZP434C153 DLGAP1 DMC1 DNAJB5 DRD1 DRD2 ELF3 ELOVL5
EMX1 EPB41L5 EPS15L1 ERN1 EVI5 F9 FAM106A FAM13C FAM224A FBXO4 FGF4 FGF8 FIRRM FLJ11292 FMO6P FMR1 FOXN3 FSTL4 FZD9 GALR2 GARNL3 GAS8-AS1 GCM2 GCNT4 GFOD3P
GFRA4 GJC1 GML GNB1L GNRHR GOLGA5 GON4L GPR137 GPR157 GPR3 GPR45 GPR52 GREB1L GRIA4 GUCA2A H4C6 HAO1 HHIPL2 HINFP HLA-A HLA-DOA HR44 HTR2A ICE1 ICOS
IFNA1 IFNA14 IFNA2 IFNA21 IFNA8 IGSF9B IL22RA1 IL3RA ITGB1 ITPKA KANSL1L KANSL2 KCNJ13 KCNMB2 KDM4D KIF25-AS1 KLF15 KPNA6 KRT33B KRTAP1-3 KRTAP4-7 L3MBTL1 LAMB4 LATS1 LIN37
LOC100093698 LOC100127886 LOC100130354 LOC100287590 LOC100505960 LOC100507164 LOC1720 LOC647070 MAD2L1BP MAG MAP3K10 MAPK8IP1 MASP1 MASP2 MC5R MCCC2 MED31 METTL2B MLNR MOCS3 MORC1 MRPL4 MTMR7 MUSK MYO7B
NAG18 NEK11 NEU3 NOS1 NOTCH1 NPFF NPIPB3 NPY2R NSDHL NSUN7 NUP133 NUP54 OR1A2 OR2B6 OR2F2 OR2J2 OR2S2 OR3A2 OR51E2 OR6A2 ORC4 P2RX6 PAPOLA PAPOLB PAX3
PCDH11X PCDH7 PCDHA2 PCDHGA11 PDE6C PEX14 PKD2L2 PLA2G2F PLA2R1 PLIN2 POGZ POLR1B POU5F1P4 PPARA PPIAL4A PPP1CB PPP1R12B PREX2 PRO2964 PTMS QTMAN RAD21L1 RARS2 RBFOX1 RFPL1
RFX3 RHBDL1 RING1 RNF185 RNF2 RPH3A RPS14 RSRC2 S100A5 SCAPER SCN7A SEMA6A SETBP1 SHOX2 SIGLEC5 SIKE1 SLC1A3 SLC25A21 SLC26A10P SLC35E1 SLC6A5 SLC9A3 SMIM2 SNRPA SOCS1
SOX3 SP2 SPATA1 SPICE1 SSTR4 ST8SIA3 STATH STK4 SUOX SYCP2 TACR1 TAF7L TFIP11 THRA THTPA TIAM2 TMEM212 TMEM259 TNR TRIM15 TRMT44 TRPC3 TSNAXIP1 TTBK2 UBA6
UBR2 USP27X VIPR1 WASF1 WNT3 WRNIP1 WSCD2 XIAP YIPF5 YPEL1 ZIC4 ZIM2 ZNF112 ZNF135 ZNF157 ZNF208 ZNF287 ZNF334 ZNF391 ZNF44 ZNF507 ZNF674 ZNF749 ZNF780B ZNF81

Down-regulated or lower (300):
NMRK2, VAPA, SAP30L-AS1, FBXO2, MUS81, LIN7C, RPL21, GLRX3, KCNC2, GTF2H5, OGFOD2, PCDHGA9, ZNF226, NCBP1, ANAPC2, ZFP36L1, RPL23AP53, HLCS, TJP2, STMN1, PIGP, TGFBR1, GUCY2D, AKAP7, RBBP4,
SPN, ATP10A, IKBKB, BCKDHB, OR7E36P, LMNA, HLA-DMA, RNF167, PEX5, TRIM17, FAM114A2, PGK2, RHOG, REPS1, CSNK1G1, COQ6, ROM1, MYLK3, RSL1D1, CIAPIN1, MYOD1, GOLGA2P5, DRD4, CRTC1, TYRO3,
TIPIN, BTN1A1, CCNK, ROBO4, NPAS1, CSN1S1, TRAPPC4, APAF1, ITPKB, USP19, C6orf120, PRICKLE3, INCENP, FLJ11710, CTDNEP1, RPL3L, VAX2, SLC13A2, PKIG, PCDHA10, RBM23, S100A1, WDR77, PPP6R3, NFX1,
CCDC33, AVEN, CCT8, GNA12, ANKRD26, NSUN5P2, CSTF2, SLC23A2, CDC42EP2, PDE10A, VPS33B, PDPK1, ENGASE, DMRT1, ZBTB7B, SZRD1, PCF11, PCMT1, PROSER1, TXNL4A, PRMT3, ZMYM4, VEGFB, PILRB, C14ORF56,
RPL11, ATP6V0D1, RPS12, FBXO24, COL18A1, ADAMTSL2, NEU2, DYRK1B, MTARC2, DYM, PATZ1, NDUFB6, CLDN9, TMPRSS11D, CHRNE, VPS9D1, SRBD1, NUBP2, AASDHPPT, LIMD2, SQSTM1, LDLR, MSL3, PRKAG1, ETV2,
ARCN1, SSTR5, MATN4, TYMS, PIWIL2, DOC2B, EXOSC2, ENTPD2, NKX2-8, CPSF6, RTN4, VARS1, SLC19A4P, KDM3B, KREMEN2, CSTF1, SMARCC1, FOLR2, PIGQ, CCDC70, SSNA1, NAGLU, SAFB2, OXCT2, SLC49A3,
SMYD5, SEC31A, IZUMO4, INTS6, NAA16, OR1F2P, CAMK2G, RBM34, VSTM4, VAPB, UFSP2, ROR2, COX11, FLII, DPH5, PTPN18, SMPDL3A, LRRC8E, MAPKAP1, GOLGA7, CLCN5, LMBRD1, PGAP2, ULBP2, TSPYL4,
KISS1, PITX3, TMEM63A, ARFRP1, DEXI, PSD, MRPL48, CELSR2, BRF1, AVP, TMEM208, B4GALT2, DDX31, NUP210, ATXN7L1, STOML2, TACC3, IGHA1, PSPN, TUBA1A, GJB1, CEP76, LIPG, ATP8B2, TJP1,
SPTLC1, TYW1, SDK2, NUP188, XPA, PRKAB1, AOC3, COMMD9, ALS2CL, KRT37, DNAJC8, GDF15, DDO, GMEB1, DCAKD, CDKN2B, ZNF484, ATP6V1H, RPL7A, PILRA, ARNT2, CLN6, AATF, UGGT2, SENP3,
GFER, BBS4, HEMK1, MED8, RINT1, DNAJC9, DUSP13B, NPHS1, HTR6, CDK13, HOXB3, CES1P1, RANBP6, CLTB, KCNK7, ZNF205-AS1, FEM1B, DHRS12, SUMO3, CDK18, HGC6.3, TOM1, MYH6, GYG1, KLK14,
DR1, PKP3, ORC5, IL17RC, ITGA9, FBXL2, TMEM243, HNF1B, ARMC7, RAB3B, RANGAP1, GPR31, ARHGEF11, COL16A1, MKLN1, SLC35E2A, PRKRA, C1orf159, PTGER2, TNKS, SNX1, HMGN1, EPO, ZEB2, RAI2,
PHLDB1, PSMG2, SIGLEC8, CHKA, MGST2, KMT2A, SLC8B1, CFAP410, FNDC8, NFYC, PGK1, HNRNPU, PICALM, PAX5, PPP1R14B, KIF1C, NDUFAF3, TPGS2, KSR1, ZNF384, CRYGC, MIF, PAK6, RPL15, OGFR
